Gene set: CPC006 SW620 6H-bibr1532-80.0
Species: Homo sapiens
Database: Enrichr library LINCS L1000 Chem Pert
Set type: genes differentially expressed after treatment with a drug or compound
Resource: https://clue.io/

Up-regulated or higher (180):
APOE, HSD17B11, FPR2, P4HA2, PIN1, HNF4G, CEBPD, KBTBD2, CENPS, ACSBG1, GZMA, DNASE1L1, APMAP, HNRNPH2, PKP3, ENPP1, FGFR2, ASRGL1, CPD, SH3BP5, GINS2, BHLHE40, ATP2B3, FAM153A, IL22RA1,
ARHGAP33, CCDC59, TSPAN6, DPT, HEBP1, ATXN2L, CAV2, FGF5, LAP3, CENPM, CDH3, ADCY2, CEP72, CCHCR1, CARMIL1, PPIL2, EPOR, EPS8L1, AK2, EN1, ASXL2, AKT3, CAPZA2, ASIC2, ATG9A,
FBXL12, CEP83, JPT2, CPT1A, CCL25, C1QA, ITGA4, ASAP2, HLA-DRA, DYNC2LI1, GABRA3, CEP76, CPNE6, CDC14B, LOC145678, ZSCAN16, DUSP5, ATP2C1, ODAD2, GREM2, GRID2, ATP2B1, GAPDH, ZWINT, TAF1A,
CLN8, HLA-C, ICOS, CAV1, ARHGAP35, ACTG1, H4C4, FZR1, B4GALT3, BAX, HLF, CDADC1, AKR1B1, POLE2, RAI14, CACNG5, BAP1, PTK2B, CALM1, DECR2, CD44, GYS1, CYSLTR2, HEMK1, FBLN2,
ARID4B, GABRB3, ARMH3, NPRL2, EPAS1, PCDH7, CTNNAL1, F7, NALF1, SLC27A3, ZZEF1, BCL2L10, FBXO9, UTP14A, C1QB, COL1A1, BBS4, FAM149B1, EBP, AAMDC, ABCF2, CNTNAP2, ASB4, ZYX, BCLAF1,
ATP8A1, FRMPD1, LOXL3, MAIP1, CNOT7, HNRNPAB, CREB3L1, TMEM230, ARFIP2, CAPN10, DNAI2, CCR9, ADIPOR1, HOMER2, NOTCH1, CCND2, HCFC2, AQP1, RAD50, CHD8, MSX1, CACNG4, APEH, INTS3, IKBKB,
UBQLN2, ARPC2, CA14, CTF1, AKAP13, FAIM, UGGT1, ADSL, EIF1AX, B9D2, ATP1A1, AMACR, HLTF, ODR4, CCDC106, EFCAB11, CDC40, CYLD, ATP6V0E1, SLC5A6, EI24, AP1M2, DLGAP4, EDA, RTCB,
SMC1A, AGAP2, ZRSR2, REX1BD, STX1A

Down-regulated or lower (67):
- ADAMTS2 (ADAM metallopeptidase with thrombospondin type 1 motif 2)
- ADD3 (adducin 3)
- AGTR1 (angiotensin II receptor type 1)
- AGTR2 (angiotensin II receptor type 2)
- ALOX5 (arachidonate 5-lipoxygenase)
- APAF1 (apoptotic peptidase activating factor 1)
- APC2 (APC regulator of Wnt signaling pathway 2)
- ATP6V0A4 (ATPase H+ transporting V0 subunit a4)
- ATP8B4 (ATPase phospholipid transporting 8B4 (putative))
- ATXN7L1 (ataxin 7 like 1)
- CAMSAP2 (calmodulin regulated spectrin associated protein family member 2)
- CASP3 (caspase 3)
- CBFA2T2 (CBFA2/RUNX1 partner transcriptional co-repressor 2)
- CD40 (CD40 molecule)
- CEP104 (centrosomal protein 104)
- CHRNA5 (cholinergic receptor nicotinic alpha 5 subunit)
- CLASP2 (cytoplasmic linker associated protein 2)
- CLCNKB (chloride voltage-gated channel Kb)
- CLIC3 (CLIC family member 3)
- COPB2 (coat protein complex I subunit beta 2)
- CUL4B (cullin 4B)
- CYP1A1 (cytochrome P450 family 1 subfamily A member 1)
- DCTN5 (dynactin subunit 5)
- DHTKD1 (dehydrogenase E1 and transketolase domain containing 1)
- DNAJB1 (DnaJ heat shock protein family (Hsp40) member B1)
- DNPH1 (2'-deoxynucleoside 5'-phosphate N-hydrolase 1)
- DPY19L2P2 (DPY19L2 pseudogene 2)
- DSN1 (DSN1 component of MIS12 kinetochore complex)
- DUSP1 (dual specificity phosphatase 1)
- EED (embryonic ectoderm development)
- EGFR (epidermal growth factor receptor)
- EHD2 (EH domain containing 2)
- EML3 (EMAP like 3)
- ENOPH1 (enolase-phosphatase 1)
- FHL2 (four and a half LIM domains 2)
- FKBP4 (FKBP prolyl isomerase 4)
- FLJ11292
- FN1 (fibronectin 1)
- GPAA1 (glycosylphosphatidylinositol anchor attachment 1)
- HFE (homeostatic iron regulator)
- HRH3 (histamine receptor H3)
- HROB (homologous recombination factor with OB-fold)
- HSPH1 (heat shock protein family H (Hsp110) member 1)
- IGF1R (insulin like growth factor 1 receptor)
- IGF2R (insulin like growth factor 2 receptor)
- IMPG1 (interphotoreceptor matrix proteoglycan 1)
- KIF17 (kinesin family member 17)
- KNOP1 (lysine rich nucleolar protein 1)
- LGI1 (leucine rich glioma inactivated 1)
- MCOLN1 (mucolipin TRP cation channel 1)
- MELK (maternal embryonic leucine zipper kinase)
- NR4A3 (nuclear receptor subfamily 4 group A member 3)
- NTRK2 (neurotrophic receptor tyrosine kinase 2)
- PFKL (phosphofructokinase, liver type)
- PIGF (phosphatidylinositol glycan anchor biosynthesis class F)
- PLEKHM1 (pleckstrin homology and RUN domain containing M1)
- PNLIPRP2 (pancreatic lipase related protein 2 (gene/pseudogene))
- PRUNE1 (prune exopolyphosphatase 1)
- QTGAL (queuosine-tRNA galactosyltransferase)
- RETREG2 (reticulophagy regulator family member 2)
- RUVBL1 (RuvB like AAA ATPase 1)
- SGF29 (SAGA complex associated factor 29)
- STAT5B (signal transducer and activator of transcription 5B)
- TGFB1 (transforming growth factor beta 1)
- TIMM17B (translocase of inner mitochondrial membrane 17B)
- TRAM2 (translocation associated membrane protein 2)
- UBE3C (ubiquitin protein ligase E3C)
